Genes Down-Regulated In Expression In Striatum Of 11 Mon BACHD-deltaN17 HD Mice GSE64386
Mus musculus, Enrichr library HDSigDB Mouse 2021

Study: GSE64386
Set type: gene signatures collected for Huntington's disease research
Resource: https://www.hdinhd.org/

Genes (1196):
Arrb1, Samd12, Pou3f1, Zfpm1, Neto1, Sh3rf2, Nat14, Gpr27, Kcnq2, Ezh2, Nup210, Pbx1, Nat1, Syt6, Actn2, Tuba4a, Tex264, Tdrd7, Fa2h, C1qtnf2, Spmap2, Cdc42ep3, Cartpt, Cinp, Ttyh1,
Cd47, Eml1, Lmo3, Fbxo31, Cobl, Wwp1, Parp6, Ryr3, Ece1, Gtf3c4, Ubxn6, P3h3, Ubtf, Mgat5b, Sipa1l1, Rtn1, Mapk4, Acsl6, Synrg, Pdpk1, Ablim2, Esrra, Pknox2, Khk, Dusp19,
Lonrf1, Calcoco1, Ctnnd2, Atg10, Syncrip, Akap1, Ky, Mdk, Creb3l3, Tle5, Dhx35, Tmem97, Dcph1, Scube3, Insyn1, Crym, Htr1f, Dhcr7, Zbtb17, Gjd2, Hbegf, Chat, Zfhx2, Ap3b1, Ankrd35,
Acta1, Atp6v1c2, Zdhhc14, Uck2, Gzmm, Scrn1, Lpcat4, Igfbp6, Galnt13, Npy2r, Phex, Ier5, Mxra8, Rrp12, Cacng5, Rem2, Etv5, Clptm1, Fst, Hras, Gmpr, Kcnj4, Nrgn, Cdin1, Alk,
Kifc2, Cacna2d3, Pianp, Adra2c, Txnl4a, Necab1, Nav1, Sorcs2, Klhdc1, Myo5a, Plekho2, Acly, Fnbp1l, Shank3, Pcmtd1, Cacna1h, Camkk2, Htr1b, Cux1, Gipc2, Dguok, Fscn1, Tpm2, Camkk1, Syt12,
Rgs14, Dgat2, Dhcr24, Kirrel3, Adamts16, Pcdh17, Tpbg, Actl6b, Ganc, Rgs4, Lin7b, Btrc, Efhc2, Lrp12, Plvap, Foxq1, Dctd, Inhba, Dlgap4, Npy, H2bc21, Egr4, Sertad4, Gsta13, Ubap2l,
Rpl38, Opn1mw, Mslnl, Adcy2, Dusp6, Wdr54, Coa8, Mark2, Ccr6, Tle1, Hrh3, Cd4, Slc23a3, Ptpn5, Ydjc, Camk2a, C1qtnf12, Chst1, Palm, Arhgef2, Rtn4rl1, Msmo1, Atg101, Nrtn, Abcc12,
Mchr1, Pde10a, Arhgap27, Cad, Popdc3, Ano2, Brdt, Mllt1, Cnksr2, Sowahb, Rps6kl1, Lxn, B3gat1, Otud7a, Hs6st3, Vkorc1l1, B4gat1, Sdc3, Mypop, Sbsn, E2f6, Acvr1, Slc18a3, Mfge8, Gpr34,
Dbp, Bola2, Dhx32, Kcnk1, Ldhd, Rhobtb2, Rprml, Arsg, Oprd1, Ptdss1, Kcnc1, Fbrsl1, Nhlrc1, Kcnh5, Dab2ip, Vdr, Rtl6, Nrm, Cdhr1, Ubqln4, Tmem121b, Tpst1, Cyp46a1, Septin5, Gnb4,
Nat9, Gpr26, Ptk7, Plppr1, Fut8, Rxrb, Pja2, Rap1gap, Extl1, Siral2, Qrfpr, Pptc7, Rasl11b, Traip, Pbx2, Fzd5, Sort1, Sez6, Tmem179, Nutf2, Shisa2, Npas2, Crtc1, Lrrc43, Tpm1,
Tle2, Rasgrp2, Dlgap3, Mgll, Rreb1, Ppic, Ctsa, Sidt2, Myt1l, Pld3, Zmym3, Dgkz, Hpca, Nr2f6, Mgat4b, Znrf1, Pde7b, Slc33a2, Gp1bb, Gnpat, Grk5, Rilp, Zmat4, Elmo2, Tmem70,
Tmem158, Gripap1, Slc25a1, Galntl6, Lzts3, Arl2bp, Tpst2, Alkbh7, Mrm1, Clspn, Emc3, Fgfr2, Arfrp1, Cyp2s1, Elapor1, Auts2, Enc1, Prr7, Slc6a17, Mapk14, Gdpd5, Me2, Ipo4, Trappc12, Slc30a1,
Arhgdib, Tmem201, Ntrk3, Rfc5, Primpol, Itpr1, Nipa1, Banf1, Arhgap20, Cmpk1, Ppargc1b, Chst11, Colgalt1, Osbpl8, Nptx2, Fbxo32, Scn4b, Bbc3, Ddx49, Necab2, Slc25a25, Tkt, Slc25a23, Tmem234, Rbms1,
Alkbh3, Adam22, Ippk, Kcnq5, Shisa7, Ephx4, Camk2b, Msantd1, Irf6, Ell, Caln1, Atp1a1, Hpgds, Pcdhb16, Cd276, Cdk19, Tubb2b, Zeb1, Ccdc134, Itsn1, Rsph1, Smarcd3, Sfxn3, Xkrx, Dusp7,
Csrnp3, F12, Pkd2l1, Pxmp4, Pacsin1, Baz1a, Lingo2, Atxn1, Gask1b, Trappc6a, Prss41, Mcts1, Tsacc, Insl5, Akap6, Pitpnm3, Lgi2, Inha, Epor, Mtpn, Sesn3, Tacc1, Jph4, Ppp2r2d, Ddit4l,
Tiam2, Arhgap4, S100a3, Ing2, Ccl25, Acbd4, Atl2, Kash5, Tnfaip8l3, Rbck1, Sec14l3, Nsun2, Gbx2, Cpne5, Gnao1, P2ry13, Klf16, Ppp3r1, Srm, Fjx1, Sptbn2, Smyd3, Cit, Cd93, Rcan2,
Ypel1, Lmcd1, Tomm6, Kcnd2, Tnfrsf4, Brinp2, Large1, Dlg2, Ccdc85b, Dclk3, Gnb2, Skil, Elmod1, Lrrk2, Slc38a3, Wfs1, Cacnb3, Ergic1, Sgtb, Armc9, Ypel2, Loxl1, Scn2b, Gps1, Hpcal4,
Rft1, St3gal5, Pck1, Letmd1, Hecw2, Kcnk2, Bora, Egfl7, Ap1s1, Smyd5, Pbx3, Cutc, Nhp2, Sec22c, Snca, Ccdc28b, Camk4, Dcun1d2, Tdrkh, Ivns1abp, Usp28, Cx3cl1, Camk1d, Dusp18, Flrt1,
Prxl2b, Iqsec2, Cdh4, Lypd1, Septin3, Ier5l, Dock4, Il17rc, Alpk3, Dnai4, Tspan2, Ecel1, Grin1, Lmo2, Agpat1, Gucy1a1, Efs, Rfx2, Gadd45b, Wnt7b, Smarcd1, Cacng3, Unc45b, Rundc3a, Pan2,
Aif1, Rasgef1c, Itgb1bp1, Josd1, Ccm2, Reep1, Tmem50b, Krt10, Dync2i2, Tmprss9, Mmp17, Plppr5, Mmd, Slco1c1, Reln, Fads1, Smim7, Nrcam, Nrsn2, Ddhd1, Map1s, Myo3b, Smpd3, Zc3h6, Igf2bp2,
Stard4, Rnf144a, Abhd2, Pwwp2b, Macrod2, Bmp7, Atp2b2, Pdxk, Mas1, Inpp5a, Ppp1ca, Alpl, Slc25a37, Adgrb2, Fbxw5, Pwp2, Gas7, Immp2l, Cnst, Pnck, Nphp4, Rhot2, Ddb2, Hes5, Shf,
Sntb2, Drd1, Ciart, Lypd6, Hebp1, Marchf4, Sorcs3, Lingo1, Boll, Plekhg4, Phf7, Slitrk2, Ppp4r4, Kcnh3, Bcan, Gpcpd1, Lipn, Cap1, Itga5, Nrep, Lrrc20, Klk6, Akap9, Slc5a7, Sdf4,
Lrrc3b, Nsmf, Gpx6, P2ry12, Slc1a1, Gpr6, Pus7l, Rasgrp1, Galt, Arhgef19, Slc35b3, Araf, Lmo4, Foxp2, C2cd5, Pnkp, Bcs1l, Negr1, Zmynd8, Camkv, Ppp2r5d, Fkbp8, Ncdn, Egr1, Ssbp3,
Drd2, Gpr153, Them6, Ift27, Ccnd2, Slmap, P4ha1, Pbx4, Mdga2, Zmat3, Blvrb, Tmem107, Pcnx2, Cspg5, Cdk20, Babam2, Cimip2c, Dnajc2, Nxph2, Nus1, Pars2, Alg3, Tbc1d10c, Spata2l, Slc16a6,
Iqgap2, Ptms, Itga9, Ackr2, Senp3, Ido1, Pcsk9, Fam184b, Dgkg, Prpf40b, Chtf8, Rfx4, Nedd9, Tnfrsf19, Catsper2, Tmco6, Dlg4, Id4, Dusp8, Nrip1, Purb, Erf, Mcf2l, Diras2, Arf3,
Klhdc4, Asphd1, Prkcz, Myo18a, Ndufaf4, Sorbs2, Slc2a13, Baiap2, Lsm4, Abi2, Cdh7, Runx1t1, P2ry14, Plxna2, Slc35f3, Yaf2, Acy1, Syndig1l, Jag2, Piwil2, Mprip, Thsd4, Rps6ka4, Tdrp, Gfod1,
Hemk2, Mef2c, Snai3, Porcn, Rarb, Tlcd1, St6galnac5, Asic1, Caly, Tnc, Nefm, Foxo1, Grm8, Anxa6, Gpr158, Dcaf17, Pigp, Odc1, Ryr1, Mme, Arhgap32, Spred2, Bcor, Triap1, Slc10a4,
Emc8, Avpi1, Scmh1, Lime1, Tmem53, Masp2, Inka2, Mkrn3, Slc22a7, Clvs1, Moxd1, Radil, Meis2, Rxrg, Sstr5, Rbmx, Prrt3, Bhlhe40, Pltp, Adcy4, Ric8b, Josd2, Kcnb1, Grem2, Nrn1l,
Ndst1, Tef, St8sia3, Gpm6b, Ptp4a3, Map3k12, Kcnab1, Plxnd1, Sgip1, Ccr5, Cdc42ep4, Mbtps1, Plekha8, Fam98c, Mapk8ip1, Ppp1r9b, Pde1b, Sybu, Zbtb8a, Dgkb, Garem1, Mvd, Ppp1r9a, Slc6a14, Slc25a33,
Lmtk2, Mllt3, Cacnb4, Bbs2, Hey1, Reep6, Pkig, Syt9, Naxd, Nanos1, Nomo1, Abcc8, Bcl11b, Kctd4, Uox, Hrk, Rin1, Rapsn, Eif2d, Wwc1, Tlnrd1, Ccdc110, Icam5, Rpgrip1l, Kcnip2,
Fbxw7, Ttc34, Vti1b, Usp2, Agap2, Pcsk2, Lingo3, Rnf103, Selenoi, Smim8, Fam110b, Dusp1, Ttyh3, Rapgefl1, Napa, Foxo6, Rasl10b, Rab15, Kcnk13, Asphd2, Dhdh, Limd2, Mras, Kcnv1, Ank3,
Kcnh1, Npas4, Pld5, Btbd17, Abca3, Strip2, Dclk1, Gsk3b, Cript, Sirt7, Kcnn1, Upk1a, Ube2a, Tyro3, Fblim1, Tmem143, Kdm3a, Ankrd40, Ephb1, Cep41, Tek, Smad3, Ppp1r1b, Gria3, Slc9a8,
Sohlh1, Usp12, Cox6a2, Odad3, Camk2n1, Nptx1, Rab1b, Tmod2, Lrrc3, Fam78a, Socs5, Slc35c1, Ifitm1, Gpr83, Neu2, Kif22, Odf4, Slc22a23, Mzf1, Fam117a, Pik3r2, Doc2b, Fcho1, Polb, Krt9,
Dlk2, Rtn2, Atpaf2, Gna12, Irf2bpl, Gamt, Lsm14b, Lars2, Grwd1, Alcam, Tmem38a, Gatb, Mdh1b, Cdh13, Cetn3, Zdhhc3, Eif4g2, Junb, Nnat, Hirip3, Lpl, Rars2, Zdhhc7, Arl3, Rab40b,
Lrrc7, Rgs9, Tle4, Pde4dip, Vps37b, Ppm1f, Dlgap2, Prkcb, Vdac1, Cdk3, Adamts2, Slc40a1, Snrnp35, Cpne8, Rnaseh1, Adora2a, Rundc1, Abcc10, Serpine2, Chsy3, Srpk1, Tafa5, Mtcl1, Ppp3ca, Inpp4a,
Srf, Etfrf1, Mink1, Alg8, Fbxo16, Plekhg5, Mbnl2, Gphn, Ncan, Eml5, Socs2, Atp2b1, Pcdhac2, Slc1a5, Top1mt, Napb, Lrrc1, Gde1, Mbp, Rhbdl3, Fstl4, Sh3rf3, Nrarp, Cacng1, Prkg2,
Lrrtm3, Wnt7a, Flrt3, Gadd45g, Tcf7, Vegfb, Inf2, Gucd1, Trib3, Arg2, Tsga10, Fbxl2, Rab3d, Mrpl10, Hacd2, Rasgef1b, Trim9, Otof, Dusp4, Tdg, Foxp1, Fam131b, Tac1, Adam23, Ass1,
Gnb1l, Prkca, Grik5, Kcns2, Trpc3, Ntm, Gpr176, Elmo1, Zcwpw1, Chodl, Gcnt2, Kcnip3, Ppp1r37, Slc38a5, Lrrtm2, Slc6a6, Jph3, Slitrk3, Per1, Ccno, Sema7a, Epop, Kmt5c, Pitpnc1, St3gal2,
Adora2b, Ghr, Rgs7bp, Zdhhc13, Ankrd13b, Mmrn2, Arel1, Pradc1, Coch, Sema6b, Aard, Frat2, Deptor, Gpr146, Plcl2, Gnb5, Ppp1r16b, Adat1, Ttl, Abcc9, Emcn, Impdh1, Brinp1, Tmprss6, Camk1g,
Myo1b, Celf1, Vtn, Agfg2, Plpp1, Dnajc19, Hdac5, Lhx8, Pitpnm2, Adora1, Insig1, Sp7, Arpp21, Rarres2, Akt3, Homer1, Sox12, Tmod1, Cdpf1, Gng7, Pdzrn3, Prr18, Mtx1, Shc3, Fibcd1,
Mettl1, Papln, Tex10, Zhx1, Lynx1, Wsb2, Stx8, Gpr139, Numbl, Rgs8, Lrrtm1, Gtf2ird1, Rad54b, Prima1, Rmnd5b, Arc, Slc8a2, Ankrd6, Syne1, Nacad, Cdh8, Igsf21, Rbfox3, Chgb, Tab1,
Tppp, Sdc2, Cldn23, Slc7a8, Asb2, Chga, Fhit, Lgals6, Cxcl12, Phf24, Chst15, Zbtb18, Cyrib, Rerg, Cdk16, Lrrc24, Sntg2, Nlrx1, Ccdc181, Cbr3, Shh, Ctxn1, Gnl1, Mpp3, Abcb8,
Dmkn, Drosha, St8sia2, Rcl1, Ufsp1, Mis18a, Clstn3, Fastkd5, Dok3, Dusp14, Tctn3, Gprin3, Cadm3, Atp2a2, Cnr1, Kazn, Strn4, Acvr2b, Tm9sf4, Plxdc1, Stard8, Sik1, Lims2, Ngef, Rgs12,
Gsdme, Man2a1, Tgfa, Cited4, Tmem94, Tenm4, Tmem132a, Dtnb, Brk1, Sfi1, Sh3bgrl3, Il10ra, Slc9a1, Acta2, Isyna1, Rrp1b, Id1, Slc1a2, Ppp6r1, Cntnap1, Gdf10, Osbp2, Slc2a6, Tspan7, Coq10b,
Clec11a, Spock3, Kalrn, Vstm4, Kdm4b, Heatr3, Ttc19, Bag5, Mpped1, Nedd4l, Gabrd, Gpr12, Cic, Cmtm5, Pthlh, Plk2, Msl1, Syne4, Nit2, Ovgp1, Baalc, Lamb3, Cdk5, Srebf2, Acvrl1,
Ephb6, Pgbd5, Depdc1b, Dazl, Cep126, Coro2b, Gls2, Mctp1, Etv4, Ube2g1, Osgep, Tmem114, Trmt61a, Nos3, Chmp1b, Ddit3, Ssbp4, Tpo, Mpv17l, Lancl1, Dpysl5, Elfn1, Hdgfl2, Gnl3l, Plpp6,
Tnfrsf25, Ppfia3, Plch2, Mmp15, Cabp7, Slc35h1, Pdp1, Kptn, Pde2a, Acat2, Upb1, Gdnf, Tiam1, Cacng2, Acvr1c, Cplx2, Gfus, Ppp1r1a, Pdyn, Plec, Tsc22d1, Igfbp4, Cacnb1, Gria1, Il33,
Ywhaz, Adck1, Slc17a8, Nr1d1, Fbf1, Rgs7, Igsf9, Ttll11, Ramp1, Dmtn, Abi3bp, Dipk1c, Sec14l1, Rpl3l, Ccdc190, Phactr1, Grm1, Fndc3b, Mybl2, Slc35d3, Oprk1
